LJP006 A375 24H-afatinib-1.11
Homo sapiens, Enrichr library LINCS L1000 Chem Pert

Set type: genes differentially expressed after treatment with a drug or compound
Resource: https://clue.io/

Up-regulated or higher (63):
AARS1 PLAGL1 IGLJ3 GUSBP11 SLC7A5 IGLL1 SLC7A11 RHOBTB3 GARS1 GOLGA8H NPC1 SLC3A2 SSPN ICAM2 PHGDH IGLL3P CASP10 RNF144A DLC1 ATF4 XPOT SFN XBP1 UPP1 IFRD1
GDF15 IFI6 HSPA1A GPM6B HLA-DQA1 NEAT1 CCL8 MMP7 EGR1 YARS1 CHAC1 IGL BHLHE41 CTH ASAH1 TPBG RBFOX2 IFI27 SPP1 DDIT3 CEBPB HMOX1 PCK2 IGKV4-1 IGKV1-5
IGHM ASNS RSAD2 SQSTM1 ADGRG2 ARHGEF2 NUPR1 PYCR1 OAS1 ENPP1 PSAT1 NTRK2 GRB10

Down-regulated or lower (33):
PRSS23 MS4A1 SOX11 RGS13 IGFBP3 CCNE2 WNT5A SLC1A1 TCF4 RIN2 SLC16A1 CD24 PXDN SLC26A2 SLC25A46 KRT13 BASP1 COL4A5 LOXL2 TIAM1 ALDH1A3 TIMP3 ERBB3 MYLK E2F2
TMSB15A SPARC F3 TNS3 IGFBP2 EFEMP1 UGCG FGFR3
